Organism: Homo sapiens
Source: DSigDB
Evidence: expression signature from Connectivity Map microarrays

Down in PC3 cells (1):
RCC1

Compound: cefuroxime
